Set: Transcriptome Analysis Nascent Hematopoietic GSE114164 1
Species: Mus musculus
Database: Enrichr library RNAseq Automatic GEO Signatures Mouse
Study: GSE114164
Set type: genes differentially expressed between conditions of a GEO RNA-seq study

Up-regulated or higher (250):
5730596B20Rik, Ablim1, Acsf2, Acta2, Adamts18, Adamts1, Adgrf5, Afap1, Afdn, Ajuba, Akr1c14, Amph, Angptl2, Ankrd29, Arhgap32, Arhgap42, Arhgef10l, Arid5b, Arnt2, Arsb, Art4, Asxl3, Atf3, Atp10a, Atrnl1,
B3gnt5, Basp1, Bcl11a, C77370, Ca14, Cachd1, Cacna2d1, Cacnb2, Cadps, Calcrl, Camk2d, Camsap2, Cd24a, Cd83, Cdc42bpa, Cdh2, Cdkn1c, Chd3, Clip3, Cntln, Col26a1, Cpq, Cpxm1, Crabp1, Crhbp,
Crim1, Crispld1, Cttnbp2, Ctxn1, Cxcl12, Cyp26b1, Cytl1, Dach1, Diaph2, Dlg5, Dock10, Dpysl4, Dsp, Dst, Dusp26, Efna5, Efnb2, Hlf, Evi5, Evx2, Exoc6b, Eya2, Fam162b, Fam171b, Farp1,
Fat3, Fat4, Fgfr1, Fzd1, Fzd2, Fzd3, Gabbr1, Gfi1, Gfra1, Gjc1, Gli1, Gm2956, Gm3252, Gm8281, Gpc2, Gpr137b, Gpr161, Gsn, Gucy1a2, Has2, Hmcn1, Hoxa10, Hoxa11, Hoxa13, Hoxa2,
Hoxa3, Hoxa5, Hoxa7, Hoxa9, Hoxb9, Hoxc10, Hoxd4, Hsd11b2, Ifitm1, Ifitm3, Igdcc3, Igf2, Igfbp5, Igsf9, Irak3, Isl1, Jarid2, Kctd1, Kctd15, Lama2, Lama5, Lamb2, Lancl3, Ldb2, Ldhb,
Lmcd1, Lrrc32, Lrrn1, Mansc1, Marcks, Masp1, Mcf2l, Mdk, Mecom, Meis2, Meox1, Hgf, Mical1, Mllt3, Mmp16, Mogat2, Myl9, Naip6, Nbea, Nell1, Neo1, Neurl3, Nf1, Nfib, Notch3,
Nrep, Nrxn3, Ntng1, Nupr1, Ocln, Pak5, Pam, Pcdh20, Pcdhb18, Pcdhb19, Pcdhga7, Pde9a, Pdgfc, Pgm5, Phldb2, Pkia, Plagl1, Plcb1, Plxnb1, Procr, Prom1, Ptms, Ptprk, Ptprs, Ptpru,
Ptprz1, Tns1, Rbp1, Reck, Rgmb, Rgs5, Rhobtb1, Rimklb, Rin2, Rnf122, Rora, Rph3al, Rps6ka5, Rragd, Rspo2, Ryr2, S1pr3, Samd12, Sbk1, Scd2, Septin10, Serpinf1, Sfrp2, Sh3d19, Six4,
Six5, Slc12a2, Slc7a8, Slco3a1, Slit2, Slitrk5, Smad7, Smarca2, Smoc1, Sorcs2, Sox11, Sox5, Spaca6, Stac, Stc1, Stox2, Syne2, Tcf21, Tenm4, Timp2, Tjp1, Tmem176a, Tmem176b, Tmem26, Tnfrsf19,
Tns2, Tril, Trim47, Tshz2, Ttc28, Ttpa, Tuba1a, Twist2, Vash2, Vdr, Vegfc, Vipr1, Vldlr, Vwf, Wnk3, Wnt5a, Yap1, Zfhx3, Zfp334, Zfp462, Zfp503, Zfp516, Zfp521, Zfp532, Zfp827

Down-regulated or lower (250):
Rap1b, Serinc3, Slc35d3, Trim13, Fbp2, Ubash3a, Lims1, Psma8, Ncoa4, Itsn1, Cd226, Psd, Taf4b, Rrm2, Umps, Nucleolin, Nars1, Nfkbia, Frmpd1, Nup107, Usp44, Tmem97, Bid, Nedd4l, Ccne2,
Klf5, Rac2, Cd59a, Prdx3, Slfn14, Serpinb6c, Acod1, Slc35f2, Baz1a, Gm15542, Otulinl, Nup35, Clec9a, Rhag, Naa50, Pik3cb, Fgf13, Mt1, Nfkb2, Ptgr1, Pigl, Gtf2h1, Nrros, Gata4, Mylk3,
Nlrc3, Pag1, Atl2, Tmod1, Cdc45, Pfkp, Pla2g4c, Fam111a, Faap24, Il9r, Hells, Pim1, Pth1r, Srm, Cdt1, Gas7, Trem1, Plek, Mcm10, Cd55, Eif3j2, Dph5, Alox5, Gfi1b, Stk17b,
E2f8, Zc3hav1, Gm15710, Kif2a, Muc13, Lama1, Pkd1l2, Haspin, Snx5, Got1, Gkn2, Slc39a8, Gad2, Prkab1, Cars1, Pik3cd, 8030474K03Rik, Dscc1, Mpl, C5ar1, Rel, Hkdc1, Tfpi2, Foxa2, Gm4779,
Rps12-ps4, Pstpip2, Ckb, Tas2r137, Sla, Pkd1l3, F13a1, Cpa3, St3gal6, Perp, Cd180, Asns, Cited2, Celf2, Tspoap1, Prkcq, Siglecg, Cmah, Mrps18b, BC016579, Depdc1b, Dusp2, Arhgap30, Elovl7, Map3k5,
Ino80c, Lyve1, Tnik, Rab27b, Pus7l, Lin54, Dkc1, Vps33b, Spry2, Wdr89, Rasgef1b, Slc16a10, Saxo6, Dynll2, Pls1, Prkar2b, Sall3, Kbtbd8, Gm43841, Itga2b, Arhgap6, Nolc1, Slc2a6, Cass4, Rap1a,
Taok3, Xlr5b, Ddx21, Zfp715, Trpc5os, Tmprss3, Nfkbid, Kctd12, Serpina3f, Rnf167, Fcgr3, Elf1, Prelid3b, Etl4, Mknk1, Slc16a1, Tfec, Btk, Timcc, Prkcd, F3, Tmem163, Ftsj3, Ell2, Kmt5a,
Bin2, Nop9, Il10, Pim2, Kdelr3, I830077J02Rik, Ptger3, Zfp36, Il20ra, Tspan32, Ferry3, Csf2rb2, Tprkb, Siglecf, Noc4l, 2210409E12Rik, Gspt1, Edem1, Ippk, Rbfa, Cmpk1, Cpeb2, Lcp2, Prkaa2, Zfp367,
Clec1b, Cdc6, Tlr7, Phlda1, Tmem9b, Sdf2l1, Fer, Asf1b, Tnf, Tubb4b, Nat8f7, Pepf, Tnfaip3, Cd37, Slc25a33, Dhfr, Slain2, Pilra, Rnf17, Homer2, Pros1, Eif1a, Il1rl1, Mthfd2, Fcer1g,
Clint1, Ston2, Nova1, Tle4, Dennd2c, BC035044, Ccng2, Fgf10, Myc, Rasal1, Mrc1, Pip4k2a, Mcm4, Irag2, Ca2, Gm15737, Rasal3, Rgs18, Aqp8, Lrrc38, Nrip3, Med17, Rsl24d1, Arrb2, Phtf2
